# CPC008 MCF7 6H-ncgc00241357-01-10.0

Organism: Homo sapiens
Source: Enrichr library LINCS L1000 Chem Pert
Set type: genes differentially expressed after treatment with a drug or compound
Resource: https://clue.io/

Up-regulated or higher (98):
ANK1, ABCC8, DICER1, CCNA1, CYP11A1, AKR1C3, FZD9, CEP68, NRXN2, DMAC2, ATP6V1D, MIA2, ABCC6, PACSIN3, OGFRL1, GP9, MAP3K4, ISOC1, RAB3GAP2, NPAS2, KAT2B, BIRC2, ZNF862, FAM135A, COL1A1,
CIB2, ASPH, ACOX1, DHRS12, NPM1, FERMT2, ARHGAP11A, CRH, ATAD2, PEG3, CLU, BMP15, CDKL3, DDX52, DUSP7, ZNF586, CFH, CCNA2, ATXN2L, CGREF1, BCL7C, DNAH3, CALCRL, ANXA2P2, CDS2,
ABCA5, COPS7B, PLS1, DECR2, ZSCAN32, SLC25A5, COPS8, CHRDL1, ARL4C, C10orf95, APAF1, AHCYL2, ZNF91, LAMA3, CCDC144A, RELB, GNAI3, APOE, ABCA6, ALDH7A1, DR1, NOTCH1, F7, BAIAP2, ADCK2,
CD3E, GTF2H3, LEPR, DENR, GREM2, ENSA, MELK, IGHM, BNIP3, GHR, PTPRC, MLLT11, ASAP3, PPP6R1, BAX, DPT, ALDH18A1, PAGR1, PRPF18, PLEKHJ1, HSPH1, CRISP1, DMTN

Down-regulated or lower (66):
ADRA1A, ALDOC, ALX3, ARHGAP25, ARID4B, ASMT, ATP2C1, BAZ2A, CALM1, CASP3, CCHCR1, CD81, CD84, CISD1, CLCNKB, CLIC3, CRBN, CROCC, CSGALNACT2, DAXX, DMAC2L, DNAI2, DSP, ELK4, EYA2,
FGA, FKBP1A, FOXM1, GNPAT, HEMK1, HLA-DRA, IFNA2, IL16, JMJD6, JPT2, KBTBD2, KCND3, KIF14, KRT4, LIPA, LOC100170939, METRN, METTL4, MNAT1, NCK2, NOC2L, NOSIP, NQO2, NRP2, NUSAP1,
OXA1L, PCM1, PDE4DIP, PLSCR2, PPIA, RFX5, RPAP1, SMNDC1, SNAPC3, SYDE1, TMCO1, TSPAN3, TUBB6, USP14, ZNF148, ZNF232
